Set: CPC018 MCF7 24H-BRD-A40431293-10.0
Species: Homo sapiens
Database: Enrichr library LINCS L1000 Chem Pert
Set type: genes differentially expressed after treatment with a drug or compound
Resource: https://clue.io/

Up-regulated or higher (196):
HNF4G, XYLB, CEP68, CACNG4, ATP13A1, EPN2, PTK2B, CT62, HSPH1, POLE2, RPA2, DYNLT1, GAPDH, LOXL1, POU5F1P4, GPC1, REEP5, HIGD1B, NUDT7, AASS, FKSG49, ARPC2, SLC25A13, CHP2, ASB4,
CFH, CYP2J2, ATP11B, TAFAZZIN, CREB1, ANXA2P1, FAM234B, CCR9, CAP1, TBC1D1, FGF5, CYLD, AZGP1P1, EP300, ATG12, CENPI, COL4A3, HLA-DRB4, CREBL2, C6orf62, TM2D3, HRC, AKR1A1, ARID4B, APOE,
LAP3, ABCC5, CHD1L, CD81, BAP1, CCDC40, FAIM, GADD45A, CDC40, CDC42EP4, ACTG1, ANKRA2, GAA, CCHCR1, HSP90B1, PRKAG2, ZWINT, AKIRIN2-AS1, UBQLN2, DPM2, DNAI2, CPD, ENSA, HNF4A, CDKN3,
EDEM3, AMT, ARID4A, HFE, WASHC3, CCL19, CAPZA2, VAV3, OVOL1, AP1M2, AKR1B1, ATP8B3, DDX28, DEPDC1, DLGAP2, BHMT, IKBKB, CTBP2, ZKSCAN5, GATA1, MVB12B, AURKA, SPACA9, JPT2, ITGB3BP,
CNTN1, FRS3, NUSAP1, FOXRED2, PAX4, VWA7, IL21R, MIA2, GABRB3, CCNG2, LST1, CDH15, G6PC2, TKFC, ACAP1, CD40, AGGF1, MPC2, CCDC106, FBXL12, RAP2A, ENDOU, NOSIP, ADH5, ATP2C1,
ERLIN1, AQP1, CACNG5, ETV2, CTRB2, CRHR1, CACNA1D, CEP76, CD99, ABHD2, RITA1, IGHM, ARHGEF3, ANP32A, HOMER2, KNL1, C5, PCLAF, OGFRL1, CREB3L1, NREP, ATG9A, EIF6, SH3BP5, TLCD3A,
CHRNA9, PKP3, AQP7, HNRNPAB, BCAN, APEH, DMD, BATF, HSD17B11, CDHR1, ACP1, ASRGL1, C11ORF48, BCAT2, MELK, ARHGAP25, DHPS, CLU, CORO1A, HSPB1, STIMATE, IL13RA1, ACOX3, CLN3, ADCYAP1,
ATRAID, ZNF586, UBE2C, CEP135, SLC38A7, DICER1, NUP62, ADAM23, CCL25, AMZ2, CBX3, CZIB, PPWD1, NEBL, BSPRY, IGF1R, CHMP4A, MPIG6B, ACAN, PLCE1, ANKRD12

Down-regulated or lower (209):
FBRS, KLHL22, ACTB, NR4A3, ATP8B4, GRK3, NIBAN1, NPRL3, DIMT1, EPB41L1, RAB31, ANKRD2, BCL2L1, GAR1, CACNG1, GK, ARHGEF40, CDC16, HBB, ERG28, CDHR5, MBTPS1, POP4, CYB5B, COX7B,
GPM6A, MIF, ELK4, NT5DC2, BCAR3, H2AC8, CD84, EBP, ETAA1, AAGAB, ATP5PB, ARRB2, CAPRIN2, NCK2, LSM14A, ADGRA2, CRISP3, ACOX1, CTAG2, CRYBB1, CD80, CAMSAP1, APPBP2, PRMT8, EGFR,
KIFBP, PPFIBP2, RPN1, CTNNA1, NENF, PPIA, FGA, EYA2, FBXO11, GABBR2, BRD3OS, ELAVL1, TGFBR2, CELA2B, ATXN2L, AMD1, C14orf93, CCL18, CREBBP, SHB, GSTZ1, CD3G, GAS7, GPR88, ANKRD13C-DT,
GPR161, UBE3C, FRZB, AP3B1, WSB1, CACNG2, PMS2P1, CPNE3, ANKLE2, ATP6V1D, GGA1, STAT5B, SACK1E, MYL9, APAF1, DEGS1, ARHGAP33, HROB, CAPN9, DPT, DLX4, CXCL2, CMA1, ANXA2, CASP10,
ARHGAP35, PRKACA, CD164, TRMT5, ARL6IP4, RAB4A, MARS1, CMPK1, ADAM5, BTN3A1, COA1, DUSP7, ATP2A3, CLCNKB, CFLAR, CD7, DAXX, COCH, GJD2, TMEM97, RSRP1, ARHGDIB, ASMT, DCAF11, COX7A2,
EFNA4, GATA3, CDC25A, ELAVL4, ZNF335, WIPF2, CLEC5A, CES3, FLAD1, ANKHD1, CLCA1, FGF18, IKBKB, AHCYL2, MEST, ASB1, SPAG7, CRB1, MEF2C, COL5A1, GRIN1, DUSP3, OXCT1, DSP, WASF3,
PRUNE1, ADCY1, H1-10, ALDOC, CD47, ABCD1, PRKCI, DNAJC4, GPATCH3, SYNE2, DRG1, TIMM17B, DENND1B, CACNA1I, GUCY1A2, ST3GAL5, CDKL5, ACTL7A, ADCY9, ADGRB3, ELF4, GPALPP1, LSR, FEN1, IHH,
OPTN, ATP5MJ, DYNLL1, PPP1R13B, CDC14A, CD4, COLQ, CNOT4, LRRC41, NET1, GADD45GIP1, NOTCH1, PEX11A, DNAH6, LAMP1, ARAP3, CD163, BCL6, GRSF1, ACTR5, TRAPPC6A, DBP, AANAT, GTF2A1, ABCC6,
DEFB1, PIGB, DNAJA2, DUT, MGRN1, IFT81, PTPN21, DDX27, GFI1B
